Set: LJP006 SKBR3 24H-GDC-0941-3.33
Species: Homo sapiens
Database: Enrichr library LINCS L1000 Chem Pert
Set type: genes differentially expressed after treatment with a drug or compound
Resource: https://clue.io/

Up-regulated or higher (102):
- ADIRF (adipogenesis regulatory factor)
- ADRB2 (adrenoceptor beta 2)
- AGA (aspartylglucosaminidase)
- AGR2 (anterior gradient 2, protein disulphide isomerase family member)
- ARHGEF3 (Rho guanine nucleotide exchange factor 3)
- ATM (ATM serine/threonine kinase)
- BCL2L1 (BCL2 like 1)
- BCL6 (BCL6 transcription repressor)
- BTG1 (BTG anti-proliferation factor 1)
- CALCOCO1 (calcium binding and coiled-coil domain 1)
- CAPN1 (calpain 1)
- CCNG2 (cyclin G2)
- CD44 (CD44 molecule (IN blood group))
- CD55 (CD55 molecule (Cromer blood group))
- CD99 (CD99 molecule (Xg blood group))
- CEACAM5 (CEA cell adhesion molecule 5)
- CEACAM6 (CEA cell adhesion molecule 6)
- CEMIP (cell migration inducing hyaluronidase 1)
- CHAC1 (ChaC glutathione specific gamma-glutamylcyclotransferase 1)
- CLDN10 (claudin 10)
- CPD (carboxypeptidase D)
- CST1 (cystatin SN)
- DAB2 (DAB adaptor protein 2)
- DEPTOR (DEP domain containing MTOR interacting protein)
- DNAJC12 (DnaJ heat shock protein family (Hsp40) member C12)
- DSG2 (desmoglein 2)
- DUSP5 (dual specificity phosphatase 5)
- ELAPOR1 (endosome-lysosome associated apoptosis and autophagy regulator 1)
- ELF3 (E74 like ETS transcription factor 3)
- ERBB3 (erb-b2 receptor tyrosine kinase 3)
- ESR1 (estrogen receptor 1)
- FXYD3 (FXYD domain containing ion transport regulator 3)
- GALNT7 (polypeptide N-acetylgalactosaminyltransferase 7)
- GLUL (glutamate-ammonia ligase)
- GRB7 (growth factor receptor bound protein 7)
- GSN (gelsolin)
- GUSBP3 (GUSB pseudogene 3)
- HBP1 (HMG-box transcription factor 1)
- HECA (HECA ribonucleoprotein granule regulator)
- IDUA (alpha-L-iduronidase)
- IFITM1 (interferon induced transmembrane protein 1)
- IRS1 (insulin receptor substrate 1)
- ITGA7 (integrin subunit alpha 7)
- KAT6B (lysine acetyltransferase 6B)
- KLHDC2 (kelch domain containing 2)
- KRT19 (keratin 19)
- LGALS8 (galectin 8)
- LXN (latexin)
- MAFF (MAF bZIP transcription factor F)
- MAP7 (microtubule associated protein 7)
- MARCKS (myristoylated alanine rich protein kinase C substrate)
- MDK (midkine)
- MEIS1 (Meis homeobox 1)
- MGLL (monoglyceride lipase)
- MLPH (melanophilin)
- MUC5B (mucin 5B, oligomeric mucus/gel-forming)
- MVP (major vault protein)
- MYOF (myoferlin)
- N4BP2L1 (NEDD4 binding protein 2 like 1)
- N4BP2L2 (NEDD4 binding protein 2 like 2)
- NBR1 (NBR1 autophagy cargo receptor)
- NET1 (neuroepithelial cell transforming 1)
- NIBAN1 (niban apoptosis regulator 1)
- NMRK1 (nicotinamide riboside kinase 1)
- NOP53 (NOP53 ribosome biogenesis factor)
- NPIPB3 (nuclear pore complex interacting protein family member B3)
- OBSL1 (obscurin like cytoskeletal adaptor 1)
- PBX1 (PBX homeobox 1)
- PCMTD2 (protein-L-isoaspartate (D-aspartate) O-methyltransferase domain containing 2)
- PDCD4 (programmed cell death 4)
- PERP (p53 apoptosis effector related to PMP22)
- PLAGL1 (PLAG1 like zinc finger 1)
- PLCB1 (phospholipase C beta 1)
- PLCB4 (phospholipase C beta 4)
- PLEKHF2 (pleckstrin homology and FYVE domain containing 2)
- PNRC1 (proline rich nuclear receptor coactivator 1)
- POLR1D (RNA polymerase I and III subunit D)
- PSAP (prosaposin)
- RGS10 (regulator of G protein signaling 10)
- RTN2 (reticulon 2)
- SCARB2 (scavenger receptor class B member 2)
- SCGB1D2 (secretoglobin family 1D member 2)
- SCGB2A1 (secretoglobin family 2A member 1)
- SELENBP1 (selenium binding protein 1)
- SERPINB1 (serpin family B member 1)
- SLC12A2 (solute carrier family 12 member 2)
- SLC38A2 (solute carrier family 38 member 2)
- SLC39A6 (solute carrier family 39 member 6)
- SLC67A1 (solute carrier family 67 member 1)
- SPDEF (SAM pointed domain containing ETS transcription factor)
- SPRY1 (sprouty RTK signaling antagonist 1)
- TFAP2A (transcription factor AP-2 alpha)
- TFF3 (trefoil factor 3)
- TMC5 (transmembrane channel like 5)
- TMEM131 (transmembrane protein 131)
- TOM1L1 (target of myb1 like 1 membrane trafficking protein)
- TRAF5 (TNF receptor associated factor 5)
- TRIM8 (tripartite motif containing 8)
- TXNIP (thioredoxin interacting protein)
- USP34 (ubiquitin specific peptidase 34)
- XBP1 (X-box binding protein 1)
- ZKSCAN1 (zinc finger with KRAB and SCAN domains 1)

Down-regulated or lower (94):
- AKR1B10 (aldo-keto reductase family 1 member B10)
- AMD1 (adenosylmethionine decarboxylase 1)
- ANP32E (acidic nuclear phosphoprotein 32 family member E)
- ASF1B (anti-silencing function 1B histone chaperone)
- ATAD2 (ATPase family AAA domain containing 2)
- BIRC5 (baculoviral IAP repeat containing 5)
- BMP2 (bone morphogenetic protein 2)
- BUB1 (BUB1 mitotic checkpoint serine/threonine kinase)
- CALR (calreticulin)
- CCL2 (C-C motif chemokine ligand 2)
- CCNA2 (cyclin A2)
- CCND1 (cyclin D1)
- CDC20 (cell division cycle 20)
- CDC25A (cell division cycle 25A)
- CDC42 (cell division cycle 42)
- CDC6 (cell division cycle 6)
- CDCA3 (cell division cycle associated 3)
- CDK1 (cyclin dependent kinase 1)
- CDKN2C (cyclin dependent kinase inhibitor 2C)
- CENPA (centromere protein A)
- CEP55 (centrosomal protein 55)
- CKS2 (CDC28 protein kinase regulatory subunit 2)
- CLTB (clathrin light chain B)
- CMC2 (C-X9-C motif containing 2)
- CXCL1 (C-X-C motif chemokine ligand 1)
- CXCL5 (C-X-C motif chemokine ligand 5)
- CXCL8 (C-X-C motif chemokine ligand 8)
- DBF4 (DBF4-CDC7 kinase regulatory subunit)
- DDX39A (DExD-box helicase 39A)
- DEPDC1 (DEP domain containing 1)
- DLGAP5 (DLG associated protein 5)
- DNAJA1 (DnaJ heat shock protein family (Hsp40) member A1)
- EBP (EBP cholestenol delta-isomerase)
- ENO1 (enolase 1)
- EZH2 (enhancer of zeste 2 polycomb repressive complex 2 subunit)
- FEN1 (flap structure-specific endonuclease 1)
- GAL (galanin and GMAP prepropeptide)
- GATA2 (GATA binding protein 2)
- GINS2 (GINS complex subunit 2)
- GPX3 (glutathione peroxidase 3)
- H4C3 (H4 clustered histone 3)
- HACD3 (3-hydroxyacyl-CoA dehydratase 3)
- HMMR (hyaluronan mediated motility receptor)
- HSPH1 (heat shock protein family H (Hsp110) member 1)
- ID3 (inhibitor of DNA binding 3)
- IFRD2 (interferon related developmental regulator 2)
- IGL (immunoglobulin lambda locus)
- IL1RN (interleukin 1 receptor antagonist)
- KIF20A (kinesin family member 20A)
- KIF23 (kinesin family member 23)
- KPNA2 (karyopherin subunit alpha 2)
- KRT6B (keratin 6B)
- LBR (lamin B receptor)
- LMNB1 (lamin B1)
- LMO3 (LIM domain only 3)
- MAL (mal, T cell differentiation protein (MAL blood group))
- MCM10 (minichromosome maintenance 10 replication initiation factor)
- MCM4 (minichromosome maintenance complex component 4)
- MELK (maternal embryonic leucine zipper kinase)
- MKI67 (marker of proliferation Ki-67)
- MYBL2 (MYB proto-oncogene like 2)
- NCAPG (non-SMC condensin I complex subunit G)
- NEK2 (NIMA related kinase 2)
- NOP16 (NOP16 nucleolar protein)
- PBK (PDZ binding kinase)
- PGAM1 (phosphoglycerate mutase 1)
- PLAC8 (placenta associated 8)
- PLK1 (polo like kinase 1)
- PNP (purine nucleoside phosphorylase)
- PRKCA (protein kinase C alpha)
- RCC1 (regulator of chromosome condensation 1)
- RFC5 (replication factor C subunit 5)
- RRM2 (ribonucleotide reductase regulatory subunit M2)
- SDC2 (syndecan 2)
- SDF2L1 (stromal cell derived factor 2 like 1)
- SHCBP1 (SHC binding and spindle associated 1)
- SPC25 (SPC25 component of NDC80 kinetochore complex)
- SPINK5 (serine peptidase inhibitor Kazal type 5)
- SRM (spermidine synthase)
- SRSF7 (serine and arginine rich splicing factor 7)
- STMN1 (stathmin 1)
- TACC3 (transforming acidic coiled-coil containing protein 3)
- TCL1A (TCL1 family AKT coactivator A)
- TMEM45A (transmembrane protein 45A)
- TMEM97 (transmembrane protein 97)
- TPM1 (tropomyosin 1)
- TPX2 (TPX2 microtubule nucleation factor)
- TRIP13 (thyroid hormone receptor interactor 13)
- TUBA4A (tubulin alpha 4a)
- TUBB4B (tubulin beta 4B class IVb)
- UBE2C (ubiquitin conjugating enzyme E2 C)
- UBE2S (ubiquitin conjugating enzyme E2 S)
- WSB2 (WD repeat and SOCS box containing 2)
- ZWINT (ZW10 interacting kinetochore protein)
